Organism: Homo sapiens
Source: Harmonizome dataset Carcinogenome Chemical Perturbation Carcinogenicity Signatures
Set type: small molecule perturbation
Association: gene-small molecule perturbation associations by differential expression of gene following small molecule perturbation
Measurement: gene expression by L1000 assay

Increased expression (290):
CHMP6, DENND2D, AMDHD2, STAP2, CYP2W1, PLCB3, BAD, UBE2A, TUT1, SCT, PLSCR3, MNMIP1, ICAM3, APOBEC3F, EMID1, DNMT3A, CEP131, SLC6A11, REM1, PRH1, FUT5, GNL1, PRRX1, DSPP, SLC16A8,
EXD3, FSD1, ZNF219, NKRF, KRT3, CEBPE, AVPR1B, CBARP, ROBO1, CPLANE2, WDR77, TLE6, ROM1, KRT33A, ETAA1, ADRA2C, VSX1, ADGRB1, DMBT1, NDUFB7, DPM2, MYBBP1A, VRTN, TGIF2, KIF25,
IMPG2, LCN1, WDR4, ZNF205, ZNF821, POGLUT2, DNASE1, MORN1, MYH13, VCX3A, RAMP1, DUX4, ZSCAN2, MMP26, GUCA1B, GPALPP1, NKX6-1, CATSPERH, SLC26A1, RHBG, AIRE, TP53TG5, ATOX1, DOC2B, HTR6,
DBNDD1, PSPN, SSTR5, CCDC170, DHX38, CYREN, PTP4A3, MAPK4, DUS2, CHRNA2, FOXL2, DEF6, IFNGR1, PRDM11, ENTPD2, SDK2, HSFX2, PPP1R14B, SEMA6B, CRH, NEU2, MGAT4A, PSKH1, MSX1, ZNF696,
OXLD1, TAAR5, DNAH9, VAMP5, HAND2, HSD17B14, APOA4, LOC124907090, MUC7, KRT36, TRPC6, ZNRF4, GDF7, IGF1R, KCNF1, OR10H1, EFNB3, MATN1, PRB3, HEY2, SLC52A1, PCSK5, INKA2, DLX6, IFT81,
MTNAP1, CLDN15, NGB, LRPAP1, PCYT1B, FIP1L1, POLR2G, SOX15, EVA1B, SPATA31A3, CYTH3, TRMT61A, CORO7-PAM16, COA4, AMN, EXOSC4, B3GAT3, GJA3, ALOX12B, PHOX2B, PLA2G3, PHF13, GPR45, SGTA, FABP2,
ADORA3, NKX2-8, AP5S1, CRX, FGF8, CACNA1S, HNF1A, PALB2, PRB2, RFXANK, ZNF516, NTSR1, TMEM143, EMX2, EVC, PKD2L1, KIAA1614, TMEM258, FABP4, MAPKAP1, HOXD12, DYNC2LI1, RFXAP, SORBS1, TRMT112,
GALR2, FRAS1, CD5, HSPBP1, CTSF, GRK1, SLC6A7, NUDT9, HOXD9, POU2F2, ITPR2, CFAP410, PICK1, NUDT18, ADAMTS13, DCAKD, XPNPEP2, POU3F4, SOX17, CRYBB1, CCL24, OPRD1, CD180, HMX1, SAMD14,
TSPAN9, HDAC11, JRKL, IL12RB1, KCNQ4, HSPB2, MMP17, FAAP24, SERF1A, INSL6, PFKFB4, IQCC, POMT2, TADA2A, SHH, TNFRSF8, LHX6, BIRC7, ERN2, CES3, A4GALT, NMUR1, IKZF4, RNF113A, PTCRA,
WARS2, EGFL6, BRMS1L, ZBTB14, KRT83, PDCD1, GFER, SSTR3, EPCIP, ZSCAN16, SETMAR, CRYGC, ST14, CHRNG, DCTPP1, LOC124907012, P3H3, PTGDR2, NEUROG1, SHANK1, DNMT3L, PRB4, LHX5, LILRA4, RBP3,
MYO1A, ZSCAN5A, CASP6, BARX2, CNGB1, MATN4, PDCL, NEUROG3, GMIP, GFAP, TULP4, THAP3, ITPKA, CHI3L2, ACTR8, ATP8B2, CCIN, KLHL36, MYH14, EFEMP2, P2RX3, POPDC2, CERS4, POU4F1, PCDHGA11,
DIO3, URM1, SGF29, SYNDIG1, OGFOD3, CRYBA4, ANGPT4, SLCO5A1, CDK2, MFAP2, SYK, DEF8, VEGFB, ZNF107, COX6A2

Decreased expression (44):
- HPRT1 (hypoxanthine phosphoribosyltransferase 1)
- TM9SF3 (transmembrane 9 superfamily member 3)
- PCCB (propionyl-CoA carboxylase subunit beta)
- YTHDF1 (YTH N6-methyladenosine RNA binding protein F1)
- S100P (S100 calcium binding protein P)
- PDLIM1 (PDZ and LIM domain 1)
- PECR (peroxisomal trans-2-enoyl-CoA reductase)
- PSMD10 (proteasome 26S subunit, non-ATPase 10)
- MT1X (metallothionein 1X)
- FOXJ3 (forkhead box J3)
- PROM1 (prominin 1)
- SLC5A6 (solute carrier family 5 member 6)
- RAB4A (RAB4A, member RAS oncogene family)
- RPRD2 (regulation of nuclear pre-mRNA domain containing 2)
- STEAP3 (STEAP3 metalloreductase)
- MEAF6 (MYST/Esa1 associated factor 6)
- HBEGF (heparin binding EGF like growth factor)
- FBXL12 (F-box and leucine rich repeat protein 12)
- APOH (apolipoprotein H)
- NPDC1 (neural proliferation, differentiation and control 1)
- PACSIN2 (protein kinase C and casein kinase substrate in neurons 2)
- PCMTD2 (protein-L-isoaspartate (D-aspartate) O-methyltransferase domain containing 2)
- NEFH (neurofilament heavy chain)
- TENM1 (teneurin transmembrane protein 1)
- ATP6V1D (ATPase H+ transporting V1 subunit D)
- PLD3 (phospholipase D family member 3)
- CD82 (CD82 molecule)
- CPEB3 (cytoplasmic polyadenylation element binding protein 3)
- ZDHHC7 (zDHHC palmitoyltransferase 7)
- KIFC3 (kinesin family member C3)
- GSE1 (Gse1 coiled-coil protein)
- NDUFA10 (NADH:ubiquinone oxidoreductase subunit A10)
- SPATA20 (spermatogenesis associated 20)
- CTSB (cathepsin B)
- ACTMAP (actin maturation protease)
- LRRC8D (leucine rich repeat containing 8 VRAC subunit D)
- MRPS10 (mitochondrial ribosomal protein S10)
- HEXB (hexosaminidase subunit beta)
- PRPF3 (pre-mRNA processing factor 3)
- LAPTM4A (lysosomal protein transmembrane 4 alpha)
- PLXNB2 (plexin B2)
- SARAF (store-operated calcium entry associated regulatory factor)
- TAF5L (TATA-box binding protein associated factor 5 like)
- MOAP1 (modulator of apoptosis 1)

Gene list: CRCGN015_HEPG2_48H:G19
2,4-dinitrotoluene 99.01 um perturbation at 48 h in HEPG2 (Carcinogenome)
